Malotilate_NCI-H2347
Homo sapiens, Harmonizome dataset Tahoe Therapeutics Tahoe 100M Perturbation Atlas

Malotilate perturbation in NCI-H2347 cell line (Tahoe Therapeutics)

Set type: drug perturbation
Association: gene-drug perturbation associations by differential expression of gene following drug perturbation
Measurement: gene expression by RNA-seq

Increased expression (100):
HSPA5, PTMA, HSP90B1, ERO1A, CALR, NDRG1, HSP90AB1, FN1, ARRDC3, LOC112694756, TMSB4X, PLEC, EEF2, IGFBP3, LAMB3, TPI1, EPCAM, HMGB2, TPT1, MYH9, TOP2A, TOP1, ATP1B1, DDIT4, SCD,
NPEPPS, SEMA3B, FAM162A, HNRNPA2B1, EZR, LDHA, APP, KDM3A, ACBD3, RPS4X, MORF4L2, NUP58, NACA, G0S2, RPL3, CALU, FXR1, HSPA8, HDLBP, UBAP2L, PDIA4, SDC4, ITGB1, MXD1, BASP1,
EIF4H, ASPH, RAD21, RBM25, HIF1A, RSRC2, PRRC2C, NAMPT, PGK1, UBC, TFG, DHX15, HNRNPU, HOOK2, SLC38A1, PLOD2, BHLHE40, KRT18, SREK1, NFKBIA, RBPJ, KMT2E, CAVIN1, SET, NAP1L1,
PPIA, NAP1L4, TPX2, PABPC1, B4GALT5, G3BP2, IFITM1, ERRFI1, PJA2, SUPT5H, TMED9, NUCKS1, CSDE1, COPA, LMNA, HLA-E, FLNB, PTP4A2, CCDC47, ESRP1, EEF1A1, MT2A, YWHAG, LAMC2, SERINC1

Decreased expression (100):
POTEF, ITGA2, ACTG1, SAMD4A, ZSWIM6, EXT1, LPP, EFNA5, KRT7, ALCAM, ERBIN, GAPDH, DTNA, HSP90AA1, FNDC3B, FBXO32, HMGA1, RAI14, PARP14, MAP1B, RPLP0, ZBTB20, FHIT, ZFP36L1, DCBLD2,
LIMCH1, CCND1, INPP4B, FTL, DSG2, RPS6, YWHAZ, PTK2, PLSCR1, ARHGEF3, RPS23, RPS13, STAT1, GOLGB1, FTH1, MICAL3, RALGPS2, NAV2, EIF4G2, TEAD1, PLEKHA5, NR3C1, MX2, RPS25, IFI27,
EGFR, PGBD5, RPS2, RPLP2, ARHGAP20, RPL19, RPL35A, RAD51B, KDM2A, ASH1L, PPP2R3A, MAML2, PATJ, LRBA, ATXN1, NR3C2, ANKRD17, ETV6, RASA2, UBR5, SIPA1L1, PDLIM5, LMO7, FNIP1, RPL7,
ARIH1, MYO1E, SAMD12, AKAP9, RPS8, RPS10, TJP1, DDX60, SEPTIN11, OCLN, TSC22D2, SQSTM1, ARHGAP5, TBL1XR1, VCL, RPL30, PALLD, SH3RF1, RASAL2, TANC2, DDX60L, ANO6, MACF1, MCU, MACC1
